BRD-K20285085_fostamatinib_HME1_3_h_10_um
Homo sapiens, Harmonizome dataset LINCS L1000 CMAP Signatures of Differentially Expressed Genes for Small Molecules

Set type: small molecule perturbation
Association: gene-small molecule associations by differential expression of gene following small molecule perturbation
Measurement: gene expression by L1000 assay

Increased expression (57):
- DOK5 (docking protein 5)
- RUNX1T1 (RUNX1 partner transcriptional co-repressor 1)
- EFHD1 (EF-hand domain family member D1)
- NFKBIA (NFKB inhibitor alpha)
- 1060P11.3
- TMPRSS3 (transmembrane serine protease 3)
- ALDH3A2 (aldehyde dehydrogenase 3 family member A2)
- CHRDL1 (chordin like 1)
- RARRES1 (retinoic acid receptor responder 1)
- KCNE4 (potassium voltage-gated channel subfamily E regulatory subunit 4)
- PLSCR4 (phospholipid scramblase 4)
- DSP (desmoplakin)
- EGR2 (early growth response 2)
- SUV39H1 (SUV39H1 histone lysine methyltransferase)
- TMT1A (thiol methyltransferase 1A)
- ID2 (inhibitor of DNA binding 2)
- POSTN (periostin)
- TOB1 (transducer of ERBB2, 1)
- C7 (complement C7)
- CRYAB (crystallin alpha B)
- HES1 (hes family bHLH transcription factor 1)
- ATF3 (activating transcription factor 3)
- SAP30 (Sin3A associated protein 30)
- NPY1R (neuropeptide Y receptor Y1)
- SCGB1D2 (secretoglobin family 1D member 2)
- CADPS2 (calcium dependent secretion activator 2)
- HOXA5 (homeobox A5)
- LDB2 (LIM domain binding 2)
- NUPR1 (nuclear protein 1, transcriptional regulator)
- IMPA2 (inositol monophosphatase 2)
- EGR1 (early growth response 1)
- TSC22D3 (TSC22 domain family member 3)
- PER1 (period circadian regulator 1)
- CITED2 (Cbp/p300 interacting transactivator with ED-rich tail 2)
- PBX1 (PBX homeobox 1)
- NFIL3 (nuclear factor, interleukin 3 regulated)
- CLU (clusterin)
- NFIB (nuclear factor I B)
- HMGB2 (high mobility group box 2)
- RBPMS (RNA binding protein, mRNA processing factor)
- TFF3 (trefoil factor 3)
- ABHD4 (abhydrolase domain containing 4, N-acyl phospholipase B)
- PEG3 (paternally expressed 3)
- BTG1 (BTG anti-proliferation factor 1)
- MGP (matrix Gla protein)
- KRT19 (keratin 19)
- NEBL (nebulette)
- NES (nestin)
- CDKN1B (cyclin dependent kinase inhibitor 1B)
- GAS1 (growth arrest specific 1)
- DEPP1 (DEPP autophagy regulator 1)
- PROM1 (prominin 1)
- GBP2 (guanylate binding protein 2)
- PDE1A (phosphodiesterase 1A)
- SCGB2A2 (secretoglobin family 2A member 2)
- TFAP2B (transcription factor AP-2 beta)
- RGS2 (regulator of G protein signaling 2)

Decreased expression (60):
ADRB2, AKAP12, AXIN1, B4GALT5, C3, CCL20, CCND1, CCNE2, CDC25A, CDCA4, CDK6, CLGN, CXCL2, CXCL8, ELK3, ETS1, FGFBP1, FOSL1, G0S2, GPX1, HBEGF, HMGA2, HPGD, ICAM1, IFITM1,
IL1A, IL1B, IL1RN, IL6, KLHL9, KRT5, LAMB3, LAMC2, LCN2, MALL, MAP2K3, MAT2A, MYC, PCDH7, PDGFA, PDGFC, PHLDA2, PI3, PLAU, PLS1, PRKCA, PTGS2, RRS1, SEMA3C, SERPINB2,
SLPI, SPRR3, STEAP1, TACSTD2, TFPI2, TGFA, TMPRSS2, UGCG, WNT5A, ZC3H12A
